# ITPR3 knockdown 96h HCC515

Organism: Homo sapiens
Source: Enrichr library L1000 Kinase and GPCR Perturbations
Set type: genes differentially expressed after knockdown, knockout, mutation or overexpression of the named gene
Resource: https://clue.io/

Up-regulated or higher (300):
HLA-DMA, TP53, GPAA1, ADISSP, PPDPF, COPA, HRH2, NOP14-AS1, HOXD9, THEMIS2, RAB8A, GTF3C4, MT4, RAB7A, APEH, BLK, CWC25, ADAM3A, TAS2R9, BORA, MANBA, BRIX1, CNIH1, THBS2, VIPAS39,
GGPS1, C2CD2L, ZFAND3, PCCB, RFPL2, VCPIP1, HLA-G, HSPA2, ITGB1, PCMT1, INSL5, MRPS2, RNPS1, POT1, PKD1P1, TRIM3, CNNM1, GDNF, PDS5A, CEP152, MAIP1, LOC220077, LOC100294145, PRICKLE3, EEF2KMT,
BAAT, PVT1, ZFX, ZC3H14, GNAL, C14ORF56, PDAP1, UBP1, PLCH2, RNASET2, NUDT13, PTGDR, XAB2, NEURL1, SCAND1, PPARA, CDC27, USP9X, RPS5, WNT6, NRIP2, GRIN2A, SUSD5, MINDY2, ACVRL1,
POLR1HASP, EIF2B4, CLDN3, NXT2, RBM42, CLIC4, PPM1F, UBR5, LPCAT4, MATN4, FLJ20712, NRAS, RNF170, ENSA, AFF4, LIAS, KCNK13, AARSD1, MRM2, GCKR, GH2, SCYL2, EIF5B, KIF1C, CEACAM5,
RELA, GPR68, RXFP3, TUBG2, RPS27, TRIO, ZFP64, PECAM1, ZNF337, STK10, ZNF839, PTPN21, DOCK6, WIZ, GABARAPL3, HERC6, ENTPD5, COX10, KREMEN2, ABCG5, ZBTB18, LOC100131532, CDC34, CCDC106, MYBBP1A,
PARVB, NKIRAS2, GPATCH4, LOC100287590, ASAP2, DDX1, ZNF79, SLC12A4, GTF2H4, GREB1L, UBE2L6, DLL3, ROCK2, KIAA0509, EPHB3, CLOCK, RRAS, NEUROG1, MTRF1L, DYRK3, SYNGR3, ARF1, OR3A2, TNFRSF1B, GABPA,
RIN3, ATXN3, RUSC2, EIF5A2, KRT8P12, KIF25, EED, LOC100129361, SBNO2, XRCC5, CENPA, WWC1, SERPINA10, OXCT1, ACBD4, DROSHA, MAP3K13, RFC2, TP53I11, ZFYVE9, HDAC6, KIAA0408, CAPN5, NR2C2, EDN2,
TCP10L, CRNKL1, ARHGEF12, AKAP9, UBA7, DCLK2, PRSS23, SIX5, TUBA3C, STAT5A, DPH2, BTBD7, ZNF221, ACADSB, MATN1, TTC39A, DNAJA2, PWAR5, EIF3A, P2RX3, MTA1, PRM1, GPR12, IL7, EIF2AK1,
MYEF2, RLBP1, UGT2B15, SLC8A1, KCND1, PNRC1, MECOM, ADAM2, SLC1A4, EHHADH, OSBPL7, SIGMAR1, SLC12A7, BCAR3, MBD2, DNAH2, ADH6, CENPC, MAP3K4, CD2AP, NANS, TSR3, HOOK2, NPHS2, ZNF580,
TFAP2B, NPM1, PYGO1, CDX1, TBX5, ZMAT5, TNFRSF13B, RRP12, PIKFYVE, MINK1, PCNX1, FAM193A, SHH, LINC00115, H2AC18, TBCA, TBC1D29P, CCDC40, RPS2P45, NRP2, SPATA1, HOXD3, KISS1, LTBP2, PUDP,
GPR161, FOXD2, ZFTRAF1, FOSB, TXNL1, CRP, AP3S1, SLC15A1, TECR, IER5, SLC25A40, LOC100130741, GLP2R, XYLT2, TAOK2, AAMDC, SLC18A2, ALKBH4, MAP3K14, BCL2, LSS, CGGBP1, NAGK, SERBP1, TBCB,
POTEKP, TBR1, BFSP1, PPIEL, GSTM2, FKBP4, TMEM185B, PEX1, LUZP2, TMSB10, DPY19L1P1, TNK2, FCGR1A, GABRG2, NR2F6, PPP6C, SLC25A10, CRYZ, FLJ21369, DPY19L2P2, FDFT1, ARL3, PLCH1, CCDC68, DIPK2B

Down-regulated or lower (300):
ABCA4, ABCC10, ABT1, ACOX3, ACTG1, ADAMTSL4, ADGRG6, ADPGK, AGO3, AGPAT3, AGRP, AKAP3, ANKRD26, ARHGEF16, ARHGEF6, ARID1A, ASF1A, ATP12A, AUNIP, AZU1, BCL2L13, BEGAIN, BNIP1, BPY2, C1orf50,
CA5A, CAMK2B, CAPN6, CASR, CAVIN2, CBX8, CCDC186, CCDC25, CCDC59, CCNP, CCR8, CD33, CD6, CDC23, CDH13, CDK13, CDKN1C, CDKN2AIP, CEBPB, CELSR2, CFAP70, CHRD, CHRND, CHRNE, CKS1B,
CLDN14, CLEC1A, CLPS, CMA1, COMMD4, CRHR1, CRYBB2, CSRP1, CSTA, CTLA4, CYLD, DDAH1, DDX47, DEF6, DENND1B, DGAT1, DHFR, DHRS12, DHX29, DHX40, DICER1, DKFZP434A062, DLK2, DNAJB14, DNAJC8,
DNMT1, DRICH1, DTNB, DUSP13B, DYNC1LI2, EDEM2, EGLN3, ELANE, ELF2, EMILIN2, EML2, EPAS1, EXO5, EXTL1, F11R, FABP2, FAM106A, FANCL, FBXO22, FBXO9, FER, FHL2, FLJ13224, FOXN1, FOXRED2,
FUT7, GAL, GALNT6, GCHFR, GINS3, GJC2, GLI2, GLMN, GLRA1, GNS, GPR137B, GPR173, GPR32, GPR75, GPR87, GSG1, GSTA1, GSTCD, GTF2H2B, GTF3C2, HACD3, HCN2, HIC2, HMGB1, HMGXB4,
HNRNPK, HOXB13, HOXD13, IER3, IFNB1, IGF2BP3, IGSF9B, INE1, INPP5B, INTS7, ITPKA, IVD, JAK3, JPH2, KCNC3, KCNK7, KDM4A, KDM4D, KDM7A, KLF17P1, KLHL18, KLHL25, KNTC1, KRT18, KRT37,
KRT83, LAIR2, LEFTY2, LIM2, LOC282997, LOC441601, LOC729164, LSM3, MAB21L4, MAGEC3, MAK16, MAPK1IP1L, MATN3, MCF2L, MCM3, MCTP1, MECR, MGAT3, MICU1, MIER2, MIP, MLLT1, MORF4L1, MPI, MR1,
MRPS14, MUC8, MUM1, MYCNOS, MYNN, N4BP2L1, NCSTN, NEK4, NEU3, NKX2-5, NPBWR2, NPFF, NPHP4, NPTX2, NPTXR, NRDE2, NRF1, NRIP3, NRXN3, NTN1, NUDT7, NUP54, OBSCN, ODAD2, OR7E19P,
PBXIP1, PCBP2, PDCD1, PDK2, PES1, PEX3, PFDN1, PGAM2, PGK2, PGP, PHF20L1, PJA2, PLEKHG6, PLOD2, PLXDC1, PLXNB3, PML, POLR2H, POM121L2, PPP2CB, PROSER1, PSD4, PTGER1, PTPRS, PXN,
RBMY2FP, RFC5, RFWD3, RGCC, RGP1, RGS6, RMI1, RND3, RNF185, RPL27, RPLP0, SARDH, SDHB, SECISBP2, SENP3, SFSWAP, SIK3, SIRT1, SLC28A3, SLC35D1, SLC3A1, SLC3A2, SLC6A2, SLC8B1, SLCO3A1,
SMARCA4, SMARCD1, SMUG1, SNRPB2, SNTG2, SNX29, SPINK5, SPRING1, SPTA1, SREK1, SRSF10, ST8SIA5, STAG2, TACR1, TACR3, TAS2R7, TBX1, TCN2, TEF, TIMP1, TLE5, TLK2, TMEM151B, TMEM53, TNR,
TNXB, TPT1, TRAK2, TRAPPC14, TRBV10-2, TRIM29, TRPC2, TTC21B, TTLL4, TUBB1, TUSC3, TXNRD1, UBAP2L, UBE2A, UBXN6, UNKL, VIM, VPS33B, XPA, ZBTB39, ZNF282, ZNF318, ZNF669, ZNF710, ZNRF4
